Organism: Homo sapiens
Source: Harmonizome dataset NIBR DRUG-seq U2OS MoA Box Gene Expression Profiles
Set type: drug perturbation
Association: gene-drug perturbation associations by differential expression of gene following drug perturbation
Measurement: gene expression by RNA-seq

Increased expression (8):
RPL23, RPL12, IGFBP5, RPS4X, CALU, SRP14, EIF3L, LGALS3BP

Decreased expression (62):
- AP2S1 (adaptor related protein complex 2 subunit sigma 1)
- SNRPB (small nuclear ribonucleoprotein polypeptides B and B1)
- SEC61A1 (SEC61 translocon subunit alpha 1)
- DOK7 (docking protein 7)
- EIF5AL1 (eukaryotic translation initiation factor 5A like 1)
- ZNF740 (zinc finger protein 740)
- HMGA1 (high mobility group AT-hook 1)
- RPL37A (ribosomal protein L37a)
- NHP2 (NHP2 ribonucleoprotein)
- PSMD1 (proteasome 26S subunit, non-ATPase 1)
- NRSN2 (neurensin 2)
- TAGLN2 (transgelin 2)
- MRPS34 (mitochondrial ribosomal protein S34)
- CD81 (CD81 molecule)
- COX8A (cytochrome c oxidase subunit 8A)
- CAVIN1 (caveolae associated protein 1)
- LMNA (lamin A/C)
- RANGAP1 (Ran GTPase activating protein 1)
- JPT1 (Jupiter microtubule associated homolog 1)
- TIMM13 (translocase of inner mitochondrial membrane 13)
- TUBA3C (tubulin alpha 3c)
- APEH (acylaminoacyl-peptide hydrolase)
- DTYMK (deoxythymidylate kinase)
- CALR (calreticulin)
- SLC52A2 (solute carrier family 52 member 2)
- MTLN (mitoregulin)
- EEF1A2 (eukaryotic translation elongation factor 1 alpha 2)
- CLPTM1 (CLPTM1 regulator of GABA type A receptor forward trafficking)
- PRPF8 (pre-mRNA processing factor 8)
- PSMD3 (proteasome 26S subunit, non-ATPase 3)
- GALE (UDP-galactose-4-epimerase)
- CCND3 (cyclin D3)
- MKS1 (MKS transition zone complex subunit 1)
- SLC1A5 (solute carrier family 1 member 5)
- PLEC (plectin)
- RPL41 (ribosomal protein L41)
- ROMO1 (reactive oxygen species modulator 1)
- RMND5B (required for meiotic nuclear division 5 homolog B)
- RSL1D1 (ribosomal L1 domain containing 1)
- TOMM40L (translocase of outer mitochondrial membrane 40 like)
- EIF6 (eukaryotic translation initiation factor 6)
- ATOX1 (antioxidant 1 copper chaperone)
- FUOM (fucose mutarotase)
- CSDC2 (cold shock domain containing C2)
- NDUFA9 (NADH:ubiquinone oxidoreductase subunit A9)
- TMED1 (transmembrane p24 trafficking protein 1)
- NDUFC2 (NADH:ubiquinone oxidoreductase subunit C2)
- P4HB (prolyl 4-hydroxylase subunit beta)
- TMEM259 (transmembrane protein 259)
- YDJC (YdjC chitooligosaccharide deacetylase homolog)
- BAIAP2 (BAR/IMD domain containing adaptor protein 2)
- MFSD2B (MFSD2 lysolipid transporter B, sphingolipid)
- MRPS18C (mitochondrial ribosomal protein S18C)
- TSPAN4 (tetraspanin 4)
- HACL2 (2-hydroxyacyl-CoA lyase 2)
- KRT81 (keratin 81)
- MBOAT7 (membrane bound acylglycerophosphatidylinositol O-acyltransferase MBOAT7)
- NDUFB10 (NADH:ubiquinone oxidoreductase subunit B10)
- ZNRD2 (zinc ribbon domain containing 2)
- CBX7 (chromobox 7)
- MZT2B (mitotic spindle organizing protein 2B)
- SMG5 (SMG5 nonsense mediated mRNA decay factor)

Set: BA-40-KU28_0.1uM
Dose=0.1uM (Novartis)
